Organism: Homo sapiens
Source: CM4AI KOLF21J CRISPRi Gene Perturbation Atlas, Harmonizome

Up-regulated genes (209):
ADCY4, ADGRA1, ADRA1B, AKAP14, ALDH3B2, ALPK2, ANXA1, APBB1IP, APOA5, APOD, ARHGAP31, ARHGAP42, ARPP21, ATP4B, ATP6V1F, BANK1, BHMT, BMP5, BPIFC, BSX, BTG2, BTG4, BTNL8, C11orf97, C1orf87,
C2orf78, C7orf33, CABP4, CACNA1S, CACNG3, CATSPERE, CCDC116, CCDC185, CD19, CD6, CEACAM21, CELA1, CFAP97D2, CFP, CHCHD5, CIB3, CISD2, CLDN2, CLDN3, CNTNAP4, COPS7B, COX7B2, COX8C, CPA2, CRX,
CRYBG1, CST1, CTAGE1, CYLC2, CYP7A1, CYP8B1, DAO, DENND6A, DNAJB13, EDAR, ELFN2, ETDA, EVPLL, F2RL2, F7, FAM107A, FAM153A, FAM177B, FAM228A, FAM3D, FASTKD2, FCRLB, FEZF2, FIBIN, FLACC1,
FRG2C, GABRD, GALNT5, GARIN1A, GARIN6, GDF3, GNG13, GOLGA8N, GOT1L1, GRAP2, GSDMD, GSG1L2, H2BW1, H3-5, HABP2, HNF4A, HSD17B13, HSPBP1, HTR3B, INPP5D, IRAG2, IRS1, ITGA8, ITGB2, ITPKA,
KLHL41, KLRF1, LEF1, LHX2, LIPM, LMNTD1, LOC102724877, LOC124902694, LRRC15, LY6G6D, MAGED4B, MFAP5, MIF4GD, MILR1, MS4A14, MYH13, MYH7B, N4BP2, NAA11, NANOS2, NDRG1, NIPAL4, NOP58, NPAP1, NPTXR,
NR1H2, ONECUT3, OR13G1, OR1L8, OR52H1, OR52P1, OR7D2, P2RX2, PDE6A, PDIA2, PGR, PIGM, PIK3C2G, PIWIL1, PLAAT2, PLEK, PLET1, PLRG1, POC1B-DUSP6, POLR2J, POTEF, POTEJ, PPP1R1B, PPP1R3G, PRICKLE4,
PROC, PROZ, PRSS55, PTGDR2, PTGS2, RALGPS1, RDH8, RGS4, RILP, RPS10, RRM2B, S100A1, SCG2, SERPINB11, SETBP1, SH3TC2, SKI, SLA, SLAMF7, SLC22A24, SLC25A45, SLC39A7, SLCO1B3, SMIM17, SMIM22,
SMPX, SPDYC, SPINK13, SSBP4, SSC4D, SYT15, TAS2R46, TCF23, TDRD9, TEX13C, TEX52, TMEM161A, TMEM71, TMIGD2, TNFSF15, TNR, TP53I11, TRIM15, TRIM42, TRIM55, TSHZ1, TUBGCP5, UBA7, VWA7, WNT10B,
XCL1, ZAR1, ZBTB16, ZBTB22, ZEB2, ZNF257, ZNF503, ZNF613, ZSCAN29

Silenced gene: TENM2
